Perturbed factor: Kat7 (DataSet_11_320)
Organism: Mus musculus
Source: KnockTF
Method: differential expression after knockdown or knockout of a transcription factor or cofactor; direction is not given

Most changed genes, in the source's order (200):
Slitrk4, 4921504A21Rik, 9230112D13Rik, Prr16, Cts6, Gm20744, Klf17, Ptafr, Pabpc5, Ccl11, Gm10782, 2410017I17Rik, Pth, Hdx, 1700012B07Rik, D230030E09Rik, Gm5485, Obp1a, Fgf6, Crlf1, Serpinf2, Gulp1, Cxcl14, Gpr139, Defb23,
Or5v1b, Nlrp4e, Mir5104, Prl2c2, Prok1, Tfec, Olfr301, Elfn2, Spink11, Tas2r119, Nkain4, Gm11981, Krt26, Gnrhr, 1700026D11Rik, Dio3, Nox4, Tlr8, Or2p2, 2900079G21Rik, Kat7, Pcdhb13, Rbm11, Defb22, 4930568E12Rik,
Retnlb, Fam162b, Slitrk1, Gm17830, Nhlh2, Khdc1a, Prss52, Pcdha3, 8430431K14Rik, Nlrp4a, Pcdha5, Stmn4, Prss21, Tmem200c, 5330411J11Rik, Hoxd1, Gm136, Cct8l1, Gm14403, Chga, Reg1, 4930407I10Rik, Spink8, Lcn4, 1700049E15Rik,
4930447C04Rik, Glra1, Serpina1d, Tlr11, Lipi, 2700046A07Rik, Or6z1, Mrgpra3, Miox, Il17f, Svs5, Mobp, Mageb18, Gpc5, B020004C17Rik, Chrna9, Adamts3, Ang5, Or10ad1b, Tdrg1, Svs6, 1700019G24Rik, Bsph2, Prodh2, Glt6d1,
Lcn5, 1700042O10Rik, Or2av9, Prl7b1, 4930544M13Rik, Gm5458, Gdf2, 4930432J09Rik, 4930428O21Rik, Gm4871, Hoxa9, Tas2r114, Gm9, Reg3b, Ednrb, Nms, Heph, Hpcal4, Cryba2, Defb36, Tex24, Phactr1, Tmem145, Hs3st4, Tbx20,
Dcdc2c, Serpina4-ps1, Aldoc, Chrdl1, Hmgcll1, Vmn2r3, Defb41, Il17a, 2310002D06Rik, Cts3, Crygs, Or2bd2, Usp17le, B230323A14Rik, Gip, Dcc, Trim71, Lpar4, Efcab3, Tcl1, 4933402J15Rik, AU016765, Zfp804a, Tm4sf4, Ccl7,
Slc6a15, Hoxb3, 4933432I03Rik, Gngt1, Lrfn2, 2310002L09Rik, Mfap2, Obp2a, Ftcd, Gzmd, Ubl4b, Gm12709, Cox7b2, Gm6370, Nlrp4c, Or5bw2, Nlrp9a, Tll1, 7630403G23Rik, Or10d5j, Ntrk2, Ttc24, 6030407O03Rik, Arhgap36, Sox3,
Kcnj1, 4930483O08Rik, Myrip, Pip, Speer4b, D030045P18Rik, Grifin, Nova1, Slc38a11, Havcr1, Wnt16, Scml2, Ankk1, Tmem255a, Prss2, H60c, Rnase12, Gzme, Tssk2, 4930556C24Rik, Gm19689, Slc22a12, Zswim2, Defb29, Gabra4
